Organism: Homo sapiens
Source: Harmonizome dataset CMAP Signatures of Differentially Expressed Genes for Small Molecules
Set type: small molecule perturbation
Association: gene-small molecule associations by differential expression of gene following small molecule perturbation
Measurement: gene expression by microarray

Increased expression (98):
- ACRV1 (acrosomal vesicle protein 1)
- AFF4 (ALF transcription elongation factor 4)
- APOBEC3G (apolipoprotein B mRNA editing enzyme catalytic subunit 3G)
- AZGP1 (alpha-2-glycoprotein 1, zinc-binding)
- BORCS6 (BLOC-1 related complex subunit 6)
- BTF3P11 (basic transcription factor 3 pseudogene 11)
- CAB39L (calcium binding protein 39 like)
- CASKIN2 (CASK interacting protein 2)
- CEACAM7 (CEA cell adhesion molecule 7)
- CLCA2 (chloride channel accessory 2)
- CLDN14 (claudin 14)
- CMAHP (cytidine monophospho-N-acetylneuraminic acid hydroxylase, pseudogene)
- COL1A1 (collagen type I alpha 1 chain)
- CSPG5 (chondroitin sulfate proteoglycan 5)
- DDR1 (discoidin domain receptor tyrosine kinase 1)
- DGKG (diacylglycerol kinase gamma)
- ELL (elongation factor for RNA polymerase II)
- EMID1 (EMI domain containing 1)
- FZD1 (frizzled class receptor 1)
- GABRR2 (gamma-aminobutyric acid type A receptor subunit rho2)
- GALR2 (galanin receptor 2)
- GPD1 (glycerol-3-phosphate dehydrogenase 1)
- GRIA3 (glutamate ionotropic receptor AMPA type subunit 3)
- GSN (gelsolin)
- H2BC11 (H2B clustered histone 11)
- HDGFL3 (HDGF like 3)
- HOXB1 (homeobox B1)
- HOXD10 (homeobox D10)
- HOXD13 (homeobox D13)
- HPGD (15-hydroxyprostaglandin dehydrogenase)
- HROB (homologous recombination factor with OB-fold)
- HS3ST1 (heparan sulfate-glucosamine 3-sulfotransferase 1)
- HSPA2 (heat shock protein family A (Hsp70) member 2)
- IL12B (interleukin 12B)
- INCENP (inner centromere protein)
- INPP4A (inositol polyphosphate-4-phosphatase type I A)
- ITGB4 (integrin subunit beta 4)
- JAG1 (jagged canonical Notch ligand 1)
- KCND3 (potassium voltage-gated channel subfamily D member 3)
- KCNJ13 (potassium inwardly rectifying channel subfamily J member 13)
- KRT23 (keratin 23)
- KRT75 (keratin 75)
- LILRB5 (leukocyte immunoglobulin like receptor B5)
- LOC57399
- LPCAT4 (lysophosphatidylcholine acyltransferase 4)
- MAP1B (microtubule associated protein 1B)
- MAPK7 (mitogen-activated protein kinase 7)
- MDK (midkine)
- MEAK7 (MTOR associated protein MEAK7)
- MET (MET proto-oncogene, receptor tyrosine kinase)
- MID1 (midline 1)
- MYO10 (myosin X)
- NCOR2 (nuclear receptor corepressor 2)
- NF2 (NF2, moesin-ezrin-radixin like (MERLIN) tumor suppressor)
- NRXN2 (neurexin 2)
- OASL (2'-5'-oligoadenylate synthetase like)
- OPRPN (opiorphin prepropeptide)
- PARD6A (par-6 family cell polarity regulator alpha)
- PARP3 (poly(ADP-ribose) polymerase family member 3)
- PDE4DIP (phosphodiesterase 4D interacting protein)
- PDE6B (phosphodiesterase 6B)
- PDLIM1 (PDZ and LIM domain 1)
- PGGHG (protein-glucosylgalactosylhydroxylysine glucosidase)
- PIGR (polymeric immunoglobulin receptor)
- PIN1P1 (peptidylprolyl cis/trans isomerase, NIMA-interacting 1 pseudogene 1)
- PLEKHF1 (pleckstrin homology and FYVE domain containing 1)
- PLG (plasminogen)
- PPARA (peroxisome proliferator activated receptor alpha)
- PRO2964
- PRSS21 (serine protease 21)
- PTHLH (parathyroid hormone like hormone)
- RASGRF1 (Ras protein specific guanine nucleotide releasing factor 1)
- RHO (rhodopsin)
- RNF122 (ring finger protein 122)
- RPLP2 (ribosomal protein lateral stalk subunit P2)
- RRBP1 (ribosome binding protein 1)
- SBSPON (somatomedin B and thrombospondin type 1 domain containing)
- SCAND2P (SCAN domain containing 2 pseudogene)
- SGCD (sarcoglycan delta)
- SIGLEC8 (sialic acid binding Ig like lectin 8)
- SLC35D2 (solute carrier family 35 member D2)
- SLC9A2 (solute carrier family 9 member A2)
- SNED1 (sushi, nidogen and EGF like domains 1)
- SPATA2L (spermatogenesis associated 2 like)
- SPON1 (spondin 1)
- SPSB1 (splA/ryanodine receptor domain and SOCS box containing 1)
- STAB1 (stabilin 1)
- SUGCT (succinyl-CoA:glutarate-CoA transferase)
- TAPT1 (transmembrane anterior posterior transformation 1)
- TNFAIP1 (TNF alpha induced protein 1)
- TNFSF18 (TNF superfamily member 18)
- TSBP1 (testis expressed basic protein 1)
- TUBA4B (tubulin alpha 4b)
- TUBB1 (tubulin beta 1 class VI)
- UGT2B15 (UDP glucuronosyltransferase family 2 member B15)
- ZNF225 (zinc finger protein 225)
- ZNF385D (zinc finger protein 385D)
- ZSCAN2 (zinc finger and SCAN domain containing 2)

Decreased expression (98):
NCF1C CCDC92 BHLHE40 ENO2 EMILIN2 DDIT4 PIM1 ELOA2 PRDM12 BNIP3 SLC7A9 GPR19 CCL2 FRS3 TXNIP FANCE TNFSF9 BANK1 CHRNA10 TAF13 SREBF1 C8orf44 ADM RGS16 ZNF76
HCAR3 PLOD2 ENTPD5 PPFIA4 FAM120C ATAT1 INHBE SCGB1A1 SPINK2 FSD1 CA5BP1 RBFOX1 EHD3 CASS4 A2M ARHGEF10L GPR18 B4GALT2 TMEM212 H2BC9 PSKH1 MYLIP KRT8P12 SLC22A14 RHOH
HNRNPA3P1 CDKL1 MICOS10P1 TSC22D3 CAPN5 KCNMB1 GAA IL1RAPL2 POR MYBL1 NFKBIL1 MYH3 SLC2A3 LRRC20 CHAC1 UPB1 CPNE7 GATA4 SLCO2A1 LATS1 STEAP4 OPA3 JAM3 BNC2 MRAS
TONSL MNX1 ADTRP PADI2 PTGS2 EDAR ZFP30 TNFRSF8 NDRG1 ATF3 P4HA1 SPACA9 MATK TMEM45A FILIP1L MTHFSD IBSP COL15A1 MTA2 CD69 ARG1 IRX5 FBXL2

Gene set: troglitazone-2692
